Gene set: Mifepristone_NCI-H2030
Species: Homo sapiens
Database: Harmonizome dataset Tahoe Therapeutics Tahoe 100M Perturbation Atlas
Description: Mifepristone perturbation in NCI-H2030 cell line (Tahoe Therapeutics)
Set type: drug perturbation
Association: gene-drug perturbation associations by differential expression of gene following drug perturbation
Measurement: gene expression by RNA-seq

Increased expression (100):
- HSP90AB1 (heat shock protein 90 alpha family class B member 1)
- HSP90AA1 (heat shock protein 90 alpha family class A member 1)
- AKAP12 (A-kinase anchoring protein 12)
- FTH1 (ferritin heavy chain 1)
- PDE4D (phosphodiesterase 4D)
- NPM1 (nucleophosmin 1)
- DYNC1H1 (dynein cytoplasmic 1 heavy chain 1)
- ACTG1 (actin gamma 1)
- AHNAK (AHNAK nucleoprotein)
- EIF4A1 (eukaryotic translation initiation factor 4A1)
- RPL4 (ribosomal protein L4)
- ENO1 (enolase 1)
- MT2A (metallothionein 2A)
- MCL1 (MCL1 apoptosis regulator, BCL2 family member)
- MYL6 (myosin light chain 6)
- EEF2 (eukaryotic translation elongation factor 2)
- LDHA (lactate dehydrogenase A)
- YBX1 (Y-box binding protein 1)
- RPL23 (ribosomal protein L23)
- RPL3 (ribosomal protein L3)
- APP (amyloid beta precursor protein)
- DNAJC5 (DnaJ heat shock protein family (Hsp40) member C5)
- CALR (calreticulin)
- NNMT (nicotinamide N-methyltransferase)
- HSPA5 (heat shock protein family A (Hsp70) member 5)
- PPP3CA (protein phosphatase 3 catalytic subunit alpha)
- ANKRD11 (ankyrin repeat domain 11)
- PCBP2 (poly(rC) binding protein 2)
- POTEF (POTE ankyrin domain family member F)
- HNRNPA1 (heterogeneous nuclear ribonucleoprotein A1)
- EIF4B (eukaryotic translation initiation factor 4B)
- HSPD1 (heat shock protein family D (Hsp60) member 1)
- HSPA8 (heat shock protein family A (Hsp70) member 8)
- PPP1R15A (protein phosphatase 1 regulatory subunit 15A)
- PTMA (prothymosin alpha)
- CSDE1 (cold shock domain containing E1)
- APLP2 (amyloid beta precursor like protein 2)
- EIF3A (eukaryotic translation initiation factor 3 subunit A)
- MYH9 (myosin heavy chain 9)
- PDIA6 (protein disulfide isomerase family A member 6)
- HSP90B1 (heat shock protein 90 beta family member 1)
- RPS3 (ribosomal protein S3)
- WWOX (WW domain containing oxidoreductase)
- TPM3 (tropomyosin 3)
- THBS1 (thrombospondin 1)
- FGA (fibrinogen alpha chain)
- UBR4 (ubiquitin protein ligase E3 component n-recognin 4)
- TCIM (transcriptional and immune response regulator)
- HNRNPR (heterogeneous nuclear ribonucleoprotein R)
- RPS4Y1 (ribosomal protein S4 Y-linked 1)
- SYNE2 (spectrin repeat containing nuclear envelope protein 2)
- SNRNP200 (small nuclear ribonucleoprotein U5 subunit 200)
- ERRFI1 (ERBB receptor feedback inhibitor 1)
- SYNCRIP (synaptotagmin binding cytoplasmic RNA interacting protein)
- SFPQ (splicing factor proline and glutamine rich)
- BNIP3 (BCL2 interacting protein 3)
- SLC7A11 (solute carrier family 7 member 11)
- ANXA1 (annexin A1)
- NQO1 (NAD(P)H quinone dehydrogenase 1)
- SPTBN1 (spectrin beta, non-erythrocytic 1)
- MARS1 (methionyl-tRNA synthetase 1)
- ATF4 (activating transcription factor 4)
- SPAG5 (sperm associated antigen 5)
- ADAR (adenosine deaminase RNA specific)
- EIF5AL1 (eukaryotic translation initiation factor 5A like 1)
- ANP32A (acidic nuclear phosphoprotein 32 family member A)
- HNRNPA2B1 (heterogeneous nuclear ribonucleoprotein A2/B1)
- NFE2L1 (NFE2 like bZIP transcription factor 1)
- SKP1 (S-phase kinase associated protein 1)
- EFNA5 (ephrin A5)
- PM20D1 (peptidase M20 domain containing 1)
- MTHFD2 (methylenetetrahydrofolate dehydrogenase (NADP+ dependent) 2, methenyltetrahydrofolate cyclohydrolase)
- FAT1 (FAT atypical cadherin 1)
- RRM2 (ribonucleotide reductase regulatory subunit M2)
- FGG (fibrinogen gamma chain)
- HERPUD1 (homocysteine inducible ER protein with ubiquitin like domain 1)
- DNMT1 (DNA methyltransferase 1)
- SET (SET nuclear proto-oncogene)
- RACK1 (receptor for activated C kinase 1)
- RERE (arginine-glutamic acid dipeptide repeats)
- EIF2S2 (eukaryotic translation initiation factor 2 subunit beta)
- TOP2A (DNA topoisomerase II alpha)
- HYOU1 (hypoxia up-regulated 1)
- P4HB (prolyl 4-hydroxylase subunit beta)
- CALU (calumenin)
- PAWR (pro-apoptotic WT1 regulator)
- ATAD2 (ATPase family AAA domain containing 2)
- YWHAZ (tyrosine 3-monooxygenase/tryptophan 5-monooxygenase activation protein zeta)
- FBL (fibrillarin rRNA 2'-O-methyltransferase)
- TPR (translocated promoter region, nuclear basket protein)
- CENPF (centromere protein F)
- CCT5 (chaperonin containing TCP1 subunit 5)
- MKI67 (marker of proliferation Ki-67)
- DCTN1 (dynactin subunit 1)
- EIF4G2 (eukaryotic translation initiation factor 4 gamma 2)
- ANGPTL4 (angiopoietin like 4)
- AARS1 (alanyl-tRNA synthetase 1)
- NLN (neurolysin)
- UCHL1 (ubiquitin C-terminal hydrolase L1)
- AK2 (adenylate kinase 2)

Decreased expression (100):
GAPDH, ERO1A, TM4SF1, ROBO2, IGF2, AP2B1, IER3, DENND4A, MAP1LC3B, RTN4, MKLN1, SLC2A3, GPRC5A, CMIP, ZFAND3, NEDD4L, TFPI2, RICTOR, ARIH1, SAMD4A, NFAT5, IGFBP3, PITPNC1, PLOD2, MARK3,
SPAG9, PTP4A1, TXNRD1, PSMD14, ERBIN, ZNF207, KMT2E, ELL2, MAP4K5, PTK2, KTN1, RPS6, GBE1, NOP58, VIM, BHLHE40, FNDC3B, CXCL8, DOCK4, SETD5, VPS13B, USP34, SRGAP1, STC1, GOLT1B,
HMGA1, EGFR, ASH1L, FMNL2, S100A6, RPS21, IST1, TRIO, UPP1, STAT3, ATP5F1B, NAV3, RBPJ, SVIL, WTAP, JMJD1C, SMAD2, KCTD9, TPT1, NR4A2, CDCP1, PFN1, SLMAP, S100A10, HERC4,
NCEH1, KYNU, IGFBP4, RPS25, RBM39, SIPA1L1, CFLAR, BTBD7, UBC, LANCL1, GNB1, WASF2, HIVEP2, PYGL, BNIP3L, ASCC3, ITCH, TFG, ZNF292, STAU1, NDRG1, ARID2, HDAC9, FAM107B, RASAL2
